Panobinostat + 5-Azacytidine JJN3 GSE56623
Homo sapiens, Enrichr library RNA-Seq Disease Gene and Drug Signatures from GEO

Study: GSE56623
Set type: genes differentially expressed between conditions of a GEO RNA-seq study
Resource: http://www.ncbi.nlm.nih.gov/geo/

Up-regulated or higher (495):
ABCE1 ABCF2 ACP1 ACTR2 ADH5 AFF4 AGO2 AK2 AKIRIN1 AMFR APAF1 API5 APMAP ARCN1 ARL6IP1 ARNT ASAP1 ASF1B ATAD2 ATF4 ATP1B3 ATP2C1 ATP6V0B ATP6V0D1 ATP6V1A
ATP6V1B2 ATP6V1C1 AZIN1 B2M BAZ1B BAZ2A BCL2L11 BCORL1 BMP6 BPNT2 BSG BZW1 BZW2 C11orf58 C6orf89 C8orf33 CALM1 CALU CAP1 CASC3 CASP3 CBL CCDC47 CCND3 CCNE2
CCNI CCPG1 CCT2 CCT3 CCT4 CCT5 CCT6A CCT7 CCT8 CDC20 CDC42 CDC50A CDC6 CDCA2 CDCA7L CDIPT CDK6 CHCHD7 CHD4 CHORDC1 CHSY1 CKS1B CKS2 CLDND1 CLIC4
CLTC CMTM6 CNNM4 COPA COPB1 COPB2 CORO1C COX6C CPD CPNE3 CREG1 CTR9 CYCS DAP3 DCAF13 DCP2 DDX1 DDX10 DDX27 DDX5 DHX40 DIAPH1 DNAJB1 DNAJB6 DNAJC7
DNAJC8 DPF2 DYNLL1 DYNLL2 EEF1B2 EEF1G EFNB2 EIF2AK1 EIF2S1 EIF3A EIF3B EIF3D EIF3E EIF3H EIF3M EIF4A1 EIF4A2 EIF4A3 EIF4EBP2 EIF4G2 EIF4H EIF6 ELOVL5 ELP2 ENSA
EWSR1 EYA1 EZR FAM107B FAM111B FAM53C FAM91A1 FARSB FIP1L1 FOXJ3 FTH1 FTL FXR1 FYTTD1 GABRB2 GARS1 GDE1 GLO1 GLS GNAI3 GNAS GNB1 GNL2 GOLGA7 GOLM1
GPATCH4 GRB2 GTF2B GTF3C1 H1-10 H3-3B HAX1 HDGF HELZ HERPUD1 HEXIM1 HINT1 HIPK1 HLA-A HLA-E HMCES HMGB1 HMGCR HMMR HNRNPM HS2ST1 HSD17B12 HSP90AA1 HSPA1B HSPA4
HSPA8 HSPD1 HSPH1 HYCC1 ICE1 ID2 IER2 IK IMPDH2 JPT1 JUN KARS1 KDM5A KDSR KIDINS220 KIF22 KMT2A KMT2C KPNA2 KPNA4 LAMP2 LAPTM4A LCP1 LMNA LPIN1
LPXN LRRC75A LYN MAN1A2 MAP1LC3B MAP2K3 MAPRE2 MAX MBD1 MBNL1 MCL1 MCM3 MCM4 MED29 MEF2C MFN2 MIB1 MKNK2 MLEC MPZL1 MT-ATP6 MT-ATP8 MT-CO1 MT-CO2 MT-CO3
MT-CYB MT-ND2 MT-ND4 MT-ND5 MTCH1 MTDH MTPN MTRNR2L12 MYL12B MYL6 NACA NARS1 NBR1 NCAPG NCOA4 NDUFB9 NEK9 NELFE NEU1 NFE2L1 NHERF1 NMD3 NOC2L NOLC1 NONO
NOSIP NOTCH2 NPC1 NSUN2 NUP98 NXF1 OAZ1 ODC1 OGFOD1 OXR1 PCYOX1 PDE4DIP PDS5A PEA15 PELP1 PER1 PEX19 PHF20L1 PITHD1 PJA2 PLEKHB2 PLRG1 PMAIP1 POLR1F POLR2A
POLR2B PPP1CC PPP1R15B PPP1R2 PPP2R1B PPT1 PREPL PRMT5 PRPF19 PRPF40A PRPF6 PSMA5 PSMD3 PSMD4 PSMD8 PSME4 PTDSS1 PTPN1 RAB10 RAB11FIP1 RAB7A RAB8B RALBP1 RANBP2 RAP1B
RARS1 RBBP5 RFC1 RIOK3 RNF114 RNF40 RNMT RO60 RPL10A RPL11 RPL12 RPL13A RPL15 RPL17 RPL18 RPL18A RPL19 RPL23 RPL23A RPL23AP42 RPL24 RPL26 RPL27 RPL27A RPL3
RPL30 RPL31 RPL32 RPL35A RPL36A RPL37 RPL37A RPL38 RPL39 RPL4 RPL5 RPL6 RPL7 RPL7A RPL9P8 RPLP0 RPLP1 RPRD1A RPS10 RPS11 RPS12 RPS13 RPS14 RPS15A RPS16
RPS17 RPS18 RPS19 RPS21 RPS23 RPS24 RPS25 RPS27 RPS27A RPS29 RPS3 RPS3A RPS4X RPS5 RPS6 RPS7 RPS8 RPSA RRP12 RSL1D1 RSL24D1 RTCB SAE1 SAP18 SARS1
SBNO1 SCARB2 SCNM1 SDCBP SDHA SEC16A SEC23B SEC31A SELENOS SERF2 SERINC1 SERP1 SESN3 SF3A2 SF3A3 SF3B1 SF3B2 SF3B4 SFPQ SHOC2 SKP1 SLBP SLC1A5 SLC25A44 SLC31A1
SLC39A6 SLC3A2 SLC7A5 SLU7 SMARCA5 SMG1 SMG5 SMG7 SNHG32 SNX2 SOAT1 SOD2 SON SPTY2D1 SQLE SQSTM1 SRP72 SRPK1 SSR1 SSR3 ST13 STARD7 STAT3 STIP1 STK4
STRAP SUMF2 SUPT5H SUPT6H TACC1 TARS1 TAX1BP1 TCEA1 TCF4 TCP1 TFRC TGOLN2 TIPARP TMBIM6 TMCO1 TMED2 TMED9 TNPO1 TOP1 TOR1AIP2 TOX4 TPM3 TPRG1L TPT1 TRAM1
TRIM25 TRIM26 TRIM28 TTC1 TUBA1A TUBA4A TUBB4B TUFT1 TXNRD1 U2SURP UBA2 UBA52 UBB UBC UBE2H UBE2S UBE4A UBQLN1 UBR4 UBR5 UBR7 UHMK1 UQCRB USP14 USP38
UTP4 VASP VIRMA VMP1 VPS35 WASF2 WDR1 WDR47 XAB2 XRCC5 XRN2 YARS1 YKT6 YME1L1 YWHAQ YWHAZ ZFR ZMAT2 ZNF217 ZNF622

Down-regulated or lower (497):
SENP6, MAF, YTHDF2, CSK, JCHAIN, PAXIP1, DDX6, SERBP1, CCNB1, TMPO, XPO6, SLC71A1, TAGLN2, SHMT2, PMM2, ATP5F1A, GOLPH3, PDIA3, ITGB7, CHTOP, CS, MEX3C, TXNDC5, GPRIN3, PUF60,
IFRD2, SRCAP, NDRG1, KIF18B, NT5DC2, RP11-2C24, P4HB, RGS14, ZZZ3, SBNO2, RBM23, TSLIG3A, IRF4, TRAF3, SMARCB1, CTBP1, WDR82, NRAS, HNRNPA2B1, TUBG1, CSE1L, SEH1L, ACTN1, MGAT3, ATP5F1D,
ATP5MC1, B4GALT2, MIEF1, BCKDK, PDIA6, PRMT1, BRIX1, TRIM65, BAG6, PTGR3, IGKV3D-15, S100A11, PLD6, PPRC1, PRDX3, NHP2, PCNA, SOX12, PSMB5, GFUS, CSDE1, PPAN, QARS, SLC16A1, EEF2,
IL6ST, IFI30, COA7, RASSF5, LRRK1, SCD, FASN, ANXA6, PSMB10, LARP1, PPIF, IGFBP7, NRROS, ZBTB38, CSTF1, APEH, PTMA, OTUB2, CORO1A, EXOSC4, NME1, RNF145, LMNB2, LDHA, KEAP1,
EIF3C, HNRNPL, LSP1, CTHRC1, NSMAF, TOR3A, TRIB3, AHNAK, NOMO1, GRWD1, FOXK2, TFDP1, TAPBP, MGAT1, PPIB, BMI1, FADS2, DDN, ST14, MYC, DARS2, MLST8, SLC25A10, NBN, XRCC6,
NUCKS1, RNF126, IGHG1, NUDT3, TUBB, MACC1, TLN1, JADE1, CERS2, ANP32A, MYBBP1A, CUL1, ACAT2, ITGB5, TOMM40, ZNF706, RAN, NIP7, YBX1, MLC1, VIM, SUN2, DBI, EIF5A, NFKB1,
CYTIP, IL32, ZMYND8, NCOA5, MEPCE, HNRNPA1, TGFB1, ITGB8, PPP1R14B, CHTF8, IRF2BP2, UNC13C, CUTA, DUT, TMSB4X, SZRD1, MRPS24, ATP2A2, HPDL, PKM, MAT2A, MAN1A1, DDX28, TRIM27, ECH1,
NME2, ARPC3, GINS3, ZMIZ1, DNPH1, RRS1, AKR1B1, SLA, DCAF1, ASXL1, ST8SIA2, TRIB1, SND1, EIF4E, HNRNPC, ATP13A1, DOK3, ABCF1, BLMH, ITGAL, PRMT2IP, CLPP, VAPA, RPL8, GEMIN4,
ST3GAL1, PFKP, PRMT6, NNT, PRCC, GTF2I, RBMX, POLR3H, SPOP, ATP5MC3, SYNCRIP, JADE2, WDR36, POLD2, SNRNP200, UCK2, SRSF7, LY6E, CPSF7, POU2AF1, PCBP1, IL27RA, UBAP2L, UBL4A, ADNP,
ZNF689, COPE, CALN1, PSMG3, BDH1, NXT1, NOP16, SAMD9L, CNTNAP1, LMNB1, AKAP8, ADORA2A, IGKC, ELL2, TRAP1, CCNA2, ANKRD12, AMPD1, CCNG1, CNOT9, MTA2, SRSF10, HCFC1, RRM2, HNRNPAB,
SLC25A6, TFAP4, ATP8B2, HSP90B1, TNFRSF17, PIM2, SMIM15, PPP4R3A, LRRC8D, ZBTB2, GYG1, TRA2B, TMEM64, THAP11, FEM1A, SYT12, CTPS1, TNFAIP3, PABPC4, UBE2Q1, TYMS, SRSF6, SSU72, PRDX2, RPN2,
RBM39, PARP1, ARMC5, ERO1A, VDAC1, ZNF24, ACTB, MSL1, RNH1, KANK1, PRPF8, SETDB1, SRSF1, MAP4, FEN1, TECR, UBE2J1, RAVER1, THEMIS, ZFP36L2, ATXN7L3, PFN1, CBX5, SRSF4, RBM14,
PFKL, EEF1A1, LMAN2, GRK2, EID1, MIF, IBTK, ELK4, POGZ, CD74, VARS1, SUMO2, HYOU1, SNRNP70, XPO1, INSIG1, LUC7L2, DOT1L, MBTPS1, EMB, RNF213, APRT, AHCY, GRK6, FDPS,
AEN, FAS, XBP1, NUCLEOLIN, MRPL34, GJA1, TRIP13, BHLHE22, INTS1, FLII, TKT, SRSF3, ITGA4, CDK4, MRPS34, CAPNS1, YBX3, CTCF, PAGR1, SCARB1, HNRNPDL, TCF3, ARHGDIA, MOB3A, TNRC18,
TIMM13, KLF13, MSTO1, ALDOA, RCC2, PGAM1, DDB1, HNRNPF, ZC3H4, ARPC1B, LSS, GANAB, MRPL4, MYB, LSM12, DDX21, DBF4, FBL, TSR1, ZCCHC3, MRPS2, LSM2, GLCCI1, BAG2, TUBA1B,
ITM2C, SLC39A4, ALYREF, KCNAB2, MAZ, HGF, TOP1MT, DUS1L, ILF3, CHRAC1, RCSD1, MRPL36, APP, CNDP2, POU2AF3, ARHGAP4, UHRF1, NUP153, SFXN1, REPIN1, ATP2A3, IGF1, TBCD, APOBEC3C, WDR43,
MKI67, IGKV3-15, HNRNPD, SCRIB, PGAM5, NFIC, E2F2, RAF1, UBA1, TLCD3A, IMP3, TMEM132E, PIEZO1, ORAI2, NUP210, FOXM1, CCND2, TUFM, CBX3, TENM3, ARHGDIB, MDH2, WNT5B, ENO1, DEPP1,
DDOST, B3GALT6, EIF5, GTF3C2, FLNA, CENPB, CLIC1, CPSF1, PRKDC, HNRNPA3, ERAP1, MORF4L1, HMGA1, SLC25A5, GNA13, EIF4G1, MAPK6, MSN, ATF6B, UBE2D3, IL2RG, DAZAP1, EIF3CL, NOP56, IKZF3,
STAT1, PUM2, LDHB, GPI, CALR, ACLY, PTGES3, PNP, UBTF, P2RY8, SRM, POGK, RAC3, PABPC1, ZNF146, ARID1A, TRIM47, CLPTM1L, HDAC7, RPL28, NDUFV2, WDR6, CDKN2C, RAC2, MBD3,
MAFK, SRSF2, PATZ1, NUP62, HSP90AB1, PGD, MID1IP1, HMGN4, CD320, CDV3, GUCY1A1, CCR1, COLGALT1, EPOP, MZB1, RAC1, PRDM1, SKIC2, PDIA4, YWHAH, ZFP91, MRPL12
